Set: Erythromycin_NCI-H1792
Species: Homo sapiens
Database: Harmonizome dataset Tahoe Therapeutics Tahoe 100M Perturbation Atlas
Description: Erythromycin perturbation in NCI-H1792 cell line (Tahoe Therapeutics)
Set type: drug perturbation
Association: gene-drug perturbation associations by differential expression of gene following drug perturbation
Measurement: gene expression by RNA-seq

Increased expression (100):
- FTH1 (ferritin heavy chain 1)
- HSP90AB1 (heat shock protein 90 alpha family class B member 1)
- GOLGA4 (golgin A4)
- PCBP2 (poly(rC) binding protein 2)
- RPS2 (ribosomal protein S2)
- BHLHE40 (basic helix-loop-helix family member e40)
- WAC (WW domain containing adaptor with coiled-coil)
- RNF145 (ring finger protein 145)
- UBA6 (ubiquitin like modifier activating enzyme 6)
- EIF4H (eukaryotic translation initiation factor 4H)
- ATP13A3 (ATPase 13A3)
- RIOK3 (RIO kinase 3)
- RPL4 (ribosomal protein L4)
- RPS6 (ribosomal protein S6)
- FAM13A (family with sequence similarity 13 member A)
- NPM1 (nucleophosmin 1)
- USP3 (ubiquitin specific peptidase 3)
- EEF1A1 (eukaryotic translation elongation factor 1 alpha 1)
- HILPDA (hypoxia inducible lipid droplet associated)
- PPP2R2A (protein phosphatase 2 regulatory subunit Balpha)
- YBX1 (Y-box binding protein 1)
- PPP1R15A (protein phosphatase 1 regulatory subunit 15A)
- HELZ (helicase with zinc finger)
- PABPC1 (poly(A) binding protein cytoplasmic 1)
- SPAG9 (sperm associated antigen 9)
- TRA2A (transformer 2 alpha homolog)
- CHD1 (chromodomain helicase DNA binding protein 1)
- PNN (pinin, desmosome associated protein)
- AP3S1 (adaptor related protein complex 3 subunit sigma 1)
- RBM39 (RNA binding motif protein 39)
- PGAM4 (phosphoglycerate mutase family member 4)
- SETD5 (SET domain containing 5)
- ARL8B (ARF like GTPase 8B)
- NUP58 (nucleoporin 58)
- BCLAF1 (BCL2 associated transcription factor 1)
- HNRNPDL (heterogeneous nuclear ribonucleoprotein D like)
- PIK3C2A (phosphatidylinositol-4-phosphate 3-kinase catalytic subunit type 2 alpha)
- ESYT2 (extended synaptotagmin 2)
- DYRK1A (dual specificity tyrosine phosphorylation regulated kinase 1A)
- FXR1 (FMR1 autosomal homolog 1)
- SUCO (SUN domain containing ossification factor)
- RSRC2 (arginine and serine rich coiled-coil 2)
- DHX40 (DEAH-box helicase 40)
- WDR43 (WD repeat domain 43)
- PPP2R5E (protein phosphatase 2 regulatory subunit B'epsilon)
- BAZ2A (bromodomain adjacent to zinc finger domain 2A)
- QKI (QKI, KH domain containing RNA binding)
- LRRFIP2 (LRR binding FLII interacting protein 2)
- SRP54 (signal recognition particle 54)
- SET (SET nuclear proto-oncogene)
- XPO1 (exportin 1)
- DHX15 (DEAH-box helicase 15)
- HMGB2 (high mobility group box 2)
- HSPA8 (heat shock protein family A (Hsp70) member 8)
- RAB8B (RAB8B, member RAS oncogene family)
- HSPD1 (heat shock protein family D (Hsp60) member 1)
- PSMD14 (proteasome 26S subunit, non-ATPase 14)
- NFE2L1 (NFE2 like bZIP transcription factor 1)
- LUC7L3 (LUC7 like 3 pre-mRNA splicing factor)
- BNIP3 (BCL2 interacting protein 3)
- ARID4B (AT-rich interaction domain 4B)
- HNRNPA1 (heterogeneous nuclear ribonucleoprotein A1)
- PRRC2C (proline rich coiled-coil 2C)
- WBP11 (WW domain binding protein 11)
- PAPOLA (poly(A) polymerase alpha)
- ITCH (itchy E3 ubiquitin protein ligase)
- FOSB (FosB proto-oncogene, AP-1 transcription factor subunit)
- MARCHF6 (membrane associated ring-CH-type finger 6)
- YTHDC1 (YTH N6-methyladenosine RNA binding protein C1)
- NOP58 (NOP58 ribonucleoprotein)
- NAP1L1 (nucleosome assembly protein 1 like 1)
- FBXO42 (F-box protein 42)
- EEF2 (eukaryotic translation elongation factor 2)
- MIDEAS (mitotic deacetylase associated SANT domain protein)
- EIF3A (eukaryotic translation initiation factor 3 subunit A)
- NCKAP1 (NCK associated protein 1)
- YWHAG (tyrosine 3-monooxygenase/tryptophan 5-monooxygenase activation protein gamma)
- DNAJC5 (DnaJ heat shock protein family (Hsp40) member C5)
- TCERG1 (transcription elongation regulator 1)
- MIER1 (MIER1 transcriptional regulator)
- STRN3 (striatin 3)
- HDAC3 (histone deacetylase 3)
- RPL3 (ribosomal protein L3)
- TOP2A (DNA topoisomerase II alpha)
- EIF3B (eukaryotic translation initiation factor 3 subunit B)
- LCORL (ligand dependent nuclear receptor corepressor like)
- PTBP2 (polypyrimidine tract binding protein 2)
- HSPA9 (heat shock protein family A (Hsp70) member 9)
- GARS1 (glycyl-tRNA synthetase 1)
- BNIP3L (BCL2 interacting protein 3 like)
- SRRM1 (serine and arginine repetitive matrix 1)
- PRP4K (pre-mRNA processing factor kinase PRP4K)
- FHIP1A (FHF complex subunit HOOK interacting protein 1A)
- HNRNPC (heterogeneous nuclear ribonucleoprotein C)
- TMEM41B (transmembrane protein 41B)
- CENPF (centromere protein F)
- SSRP1 (structure specific recognition protein 1)
- MLLT10 (MLLT10 histone lysine methyltransferase DOT1L cofactor)
- ARIH1 (ariadne RBR E3 ubiquitin protein ligase 1)
- ELP2 (elongator acetyltransferase complex subunit 2)

Decreased expression (100):
- PDE4D (phosphodiesterase 4D)
- EFNA5 (ephrin A5)
- SDK1 (sidekick cell adhesion molecule 1)
- VIM (vimentin)
- TMSB10 (thymosin beta 10)
- CD44 (CD44 molecule (IN blood group))
- MT2A (metallothionein 2A)
- CXCL8 (C-X-C motif chemokine ligand 8)
- PITPNC1 (phosphatidylinositol transfer protein cytoplasmic 1)
- MAGI2 (membrane associated guanylate kinase, WW and PDZ domain containing 2)
- USP34 (ubiquitin specific peptidase 34)
- FNDC3B (fibronectin type III domain containing 3B)
- SIPA1L1 (signal induced proliferation associated 1 like 1)
- NAMPT (nicotinamide phosphoribosyltransferase)
- AGAP1 (ArfGAP with GTPase domain, ankyrin repeat and PH domain 1)
- RBMS3 (RNA binding motif single stranded interacting protein 3)
- CAMK1D (calcium/calmodulin dependent protein kinase ID)
- GAPDH (glyceraldehyde-3-phosphate dehydrogenase)
- CDH13 (cadherin 13)
- HIF1A (hypoxia inducible factor 1 subunit alpha)
- GPRC5A (G protein-coupled receptor class C group 5 member A)
- HMGA2 (high mobility group AT-hook 2)
- FAM20C (FAM20C golgi associated secretory pathway kinase)
- ITGA2 (integrin subunit alpha 2)
- RPLP1 (ribosomal protein lateral stalk subunit P1)
- FN1 (fibronectin 1)
- IMMP2L (inner mitochondrial membrane peptidase subunit 2)
- DPYD (dihydropyrimidine dehydrogenase)
- GPC6 (glypican 6)
- NCOA7 (nuclear receptor coactivator 7)
- NHS (NHS actin remodeling regulator)
- NRG1 (neuregulin 1)
- OSMR (oncostatin M receptor)
- HSP90B1 (heat shock protein 90 beta family member 1)
- ANTXR2 (ANTXR cell adhesion molecule 2)
- APBB2 (amyloid beta precursor protein binding family B member 2)
- ATXN1 (ataxin 1)
- NRP1 (neuropilin 1)
- PRELID2 (PRELI domain containing 2)
- NDRG1 (N-myc downstream regulated 1)
- SOD2 (superoxide dismutase 2)
- ZBTB20 (zinc finger and BTB domain containing 20)
- AKAP12 (A-kinase anchoring protein 12)
- EXT1 (exostosin glycosyltransferase 1)
- ARHGAP5 (Rho GTPase activating protein 5)
- CDCP1 (CUB domain containing protein 1)
- LRMDA (leucine rich melanocyte differentiation associated)
- NAV2 (neuron navigator 2)
- EDIL3 (EGF like and discoidin domains 3)
- PARP14 (poly(ADP-ribose) polymerase family member 14)
- RPL35A (ribosomal protein L35a)
- RAD51B (RAD51 paralog B)
- ETV6 (ETS variant transcription factor 6)
- AKAP13 (A-kinase anchoring protein 13)
- GLCCI1 (glucocorticoid induced 1)
- ITPR1 (inositol 1,4,5-trisphosphate receptor type 1)
- GRB10 (growth factor receptor bound protein 10)
- PLOD2 (procollagen-lysine,2-oxoglutarate 5-dioxygenase 2)
- CD55 (CD55 molecule (Cromer blood group))
- RPS24 (ribosomal protein S24)
- PSD3 (pleckstrin and Sec7 domain containing 3)
- ABCA1 (ATP binding cassette subfamily A member 1)
- STAT1 (signal transducer and activator of transcription 1)
- MAP4K4 (mitogen-activated protein kinase kinase kinase kinase 4)
- SMAD3 (SMAD family member 3)
- NPC1 (NPC intracellular cholesterol transporter 1)
- MSRB3 (methionine sulfoxide reductase B3)
- PTPN12 (protein tyrosine phosphatase non-receptor type 12)
- SRGAP1 (SLIT-ROBO Rho GTPase activating protein 1)
- MAML3 (mastermind like transcriptional coactivator 3)
- GBE1 (1,4-alpha-glucan branching enzyme 1)
- TFPI (tissue factor pathway inhibitor)
- TFPI2 (tissue factor pathway inhibitor 2)
- COXFA4L3 (cytochrome c oxidase associated subunit FA4L3)
- MAML2 (mastermind like transcriptional coactivator 2)
- TANC2 (tetratricopeptide repeat, ankyrin repeat and coiled-coil containing 2)
- EGFR (epidermal growth factor receptor)
- SAMD9 (sterile alpha motif domain containing 9)
- AHNAK (AHNAK nucleoprotein)
- RAP1B (RAP1B, member of RAS oncogene family)
- LPP (LIM domain containing preferred translocation partner in lipoma)
- SERPINE1 (serpin family E member 1)
- STC1 (stanniocalcin 1)
- RNF213 (ring finger protein 213)
- IFI16 (interferon gamma inducible protein 16)
- DOCK5 (dedicator of cytokinesis 5)
- B2M (beta-2-microglobulin)
- PRKCA (protein kinase C alpha)
- RERE (arginine-glutamic acid dipeptide repeats)
- TRIO (trio Rho guanine nucleotide exchange factor)
- ZMYND8 (zinc finger MYND-type containing 8)
- ITGB1 (integrin subunit beta 1)
- INPP4B (inositol polyphosphate-4-phosphatase type II B)
- LDHA (lactate dehydrogenase A)
- LMAN1 (lectin, mannose binding 1)
- ANGPTL4 (angiopoietin like 4)
- PPFIBP1 (PPFIB scaffold protein 1)
- MACF1 (microtubule actin crosslinking factor 1)
- HLA-B (major histocompatibility complex, class I, B)
- RPL23 (ribosomal protein L23)
